Organism: Homo sapiens
Source: Enrichr library LINCS L1000 Chem Pert
Set type: genes differentially expressed after treatment with a drug or compound
Resource: https://clue.io/

Up-regulated or higher (32):
GM2A, ATN1, BAP1, EIF2B3, CLCNKB, ATP6V1E1, OLFML2B, ZXDB, AP2S1, ANXA11, DAP, PKP3, TALDO1, NPHS1, NOTCH1, NOX4, ZNF586, NRP2, CCR9, SSBP2, NPAS1, ADH5, DLGAP1, CRBN, INVS,
DICER1, PODNL1, RNF34, DTL, GUF1, LOXL1, ZC3H7B

Down-regulated or lower (12):
ACSBG1 ADAMTS7 ALDOC CD3G CDC14B GPR161 GRB10 PCM1 QTGAL SPAG7 UGGT1 ZNF862

Gene list: CPC012 MCF7 6H-BRD-A20697603-10.0
